Organism: Homo sapiens
Source: Harmonizome dataset LINCS L1000 CMAP Chemical Perturbation Consensus Signatures
Set type: small molecule perturbation
Association: gene-small molecule associations by differential expression of gene following small molecule perturbation
Measurement: gene expression by L1000 assay

Increased expression (235):
RAP1B VGLL1 RFC3 FEZ1 SMC4 CKAP2 UCHL3 ALG5 RBM3 SEC23A MRPS10 TAF2 CAND1 SNAP23 ACSL1 ACTR2 RCN2 TFDP1 GPR87 ATMIN ETFA ZFAND1 EIF3J ERMP1 GAPVD1
NFYB C5orf22 CAPZA2 ILF2 POLR1D SMNDC1 SOX21 PALS1 SMAD4 EXOSC8 SEC24B MOCS2 AFG2B UFM1 RNF6 UBE2N KPNA3 GMNN FECH FGB PDCD10 CEP76 FGA MAB21L4 ZWILCH
IPO5 PSME1 STEAP1 CBFB MRPS31 MAT2B TM9SF2 PRAMEF12 MAPK1IP1L CRLF3 XPOT AASDHPPT HOXD10 REC8 LRRC40 MORF4L1 N4BP2L2 ABCE1 METAP1 PRAMEF11 MED4 HDGFL3 CCT2 MOB1A NTAQ1
MTMR6 RNF138 SOX10 BECN1 PPID DNAH17 LIAS ANXA7 SIGMAR1 FABP4 PRELID3B SPTSSA FBXO9 RAD21 NAA50 DERL1 LRRC3 HIGD1A AKAP11 MEIS2 TBL2 CDK8 FZD6 KLF1 TWSG1
TMEM14B TMOD3 GATA1 BTBD1 THBS4 R3HDM2 SUCLA2 NEK3 ISCA1 ATP5PB BAG2 PSMA2 DNAH3 CETN3 KRT23 CMAS TGM3 MGAT2 DBT RTF1 PCDHB3 ARMC1 HADHA PSME2 USP1
OR2H1 STOM KCNC3 GRHL2 HMG20A TIMM17A CNIH1 SLC25A32 SEC11A GGH MYL12B SOX15 MRPL13 NDUFAF1 CKS2 KCNA2 ZMPSTE24 CAPZA1 NT5C3A COX5A CRCT1 NUDT21 LSM2 C1orf174 YES1
SEC23B RNF8 PSMG2 HMGB1 LIN7A NID1 PCMTD2 OSBPL8 CNN3 HECA SNX10 PPP1CB BCAP29 FRS3 SOHLH2 GTF2I TYMS MTSS2 PBK DEK CD2AP RPS3A GNG3 MICU2 FUT1
FASTKD3 SNAI2 COL5A2 LOXL3 FGL1 PAGE4 VAPA ADARB2 SORBS1 ASIC2 SLC13A4 DONSON SNRPG DNAJB12 ANGPT4 C1D KPNA4 TEX30 PYGM DPM1 TGM1 ALDH3A2 NUP37 RPL26L1 TPRKB
TMEM33 CSNK1G3 PMS2P3 FOXE3 ARPC5 CSE1L PTP4A1 CHMP2B ZDHHC13 KIF26B SLC7A1 SRSF3 DUSP11 IDH3A WWC2 RDH11 GJA5 TRIM22 VRK1 DCBLD2 KLHL11 CAAP1 TAF9B ELOVL6 DLEU1
CDKL2 PEX13 TMEM40 SLC35D2 HSD17B1 LSM6 CCR8 H1-1 GRP DKK4

Decreased expression (200):
BDH1, LRRC31, USP11, DCAF1, APOBEC1, NMBR, GPA33, CCDC93, OR2B6, CORO1B, SEC31B, SUGP1, IFNA16, POLR2C, LHPP, PCDHGB6, FAM50A, FOXO4, PTPN1, FHOD1, LAX1, NR1H3, CCDC22, EIF2B5, TSC2,
JUND, ARL2, RNF122, THSD7A, SFSWAP, OTUB1, FLOT2, UCP2, CIITA, SLC9A5, WDR13, SPTLC2, SLC12A3, LYPLA2, IL6, TFAP2B, MVP, ENO2, PSMC5, RYBP, HAUS5, ARHGEF4, GNRH1, COG4, ABCA3,
ACE2, AATF, DEFA6, PI4KA, SLC26A3, KLF8, TMEM51, SIRT2, ARFGAP3, CHRNB4, RALY, NIPSNAP3B, BHLHE40, CELF3, CERS6, TNIP2, BCR, NDUFV1, CSNK1D, MORC1, FAM163A, PMCHL1, TP53I11, PRPF6, FASTK,
USP47, NME3, TUBBP5, RRP8, C2CD3, RHOT2, LRCH3, SEMA6D, MAP2K5, GPR153, TAS2R9, PLXNA3, TAAR2, TNFSF13, FBXO7, NPVF, FOXK2, MSL3, BRMS1, SEC24C, FCHO1, FTSJ3, FLII, MSX1, PRKAA2,
ARAP1, CHMP7, MAP3K6, COL4A4, MAP4, PPP3CC, MRAP, CERS4, CCDC71, CYLC1, NALF2, FANCA, EIF3K, RBM10, MEP1B, HGS, TRIM36, C2CD2L, VIM, KCTD7, PLA2G4C, STX1A, MAD1L1, ARHGAP25, GTPBP10,
NRIP3, MEFV, KRT20, VPS16, FABP2, TMEM164, NDUFB2, SH2B1, KIAA0040, SCGB1D1, ADAMTS9, IKBKE, MAGEB3, SQSTM1, MROH9, FBXL15, PPME1, H1-10, CX3CL1, FAM32A, MAN1C1, GOLGA1, RAB3GAP1, PABPC4, MAGI2,
RET, GPKOW, JADE1, OR10H3, CD63, PPFIBP2, CPEB1, TELO2, DUSP3, MMS19, PLXND1, TRPC4AP, DDAH1, ECI1, MAST2, TBX3, NTRK2, GABRD, MED15, CCL2, OGFR, UNC13B, ACTMAP, HDAC6, LASP1,
RAB1B, HNF4G, SEL1L3, SLC25A1, LZTR1, WRNIP1, CEACAM21, MTCH1, WDR6, PRODH, FAM13A, CYP11B2, DDX24, TBCB, S100A6, SCLY, CER1, GRIA2, VILL, KPNA6, DMWD, CNPY4, SFXN3, NDUFA10, ZNF573

Gene set: BRD-K47724892
